Organism: Homo sapiens
Source: Enrichr library RNAseq Automatic GEO Signatures Human
Set type: genes differentially expressed between conditions of a GEO RNA-seq study

Up-regulated or higher (249):
RPL7AP28, HOXB4, C12orf75, EMP1, PSG7, FHL2, MS4A6E, USP9Y, ITGA11, DDX3Y, MBD3L3, STING1, ARL14, GSX2, RHOBTB1, UTY, TRABD2A, DGLUCY, TGM2, SMARCB1, NEURL3, MBD3L2, SUSD5, KRT80, ERAP2,
EIF1AY, RP11-241F15.1, FAM110B, NABP1, SNX18P13, CSDC2, PSG4, IRAG1, RP11-241F15.7, AC027612.6, RFTN1, PRAMEF8, RP11-794P6.2, RNASEK, ANXA6, RPS4Y1, CCDC32, HADHB, CTSF, SERPINB7, COL3A1, NEURL1, LRP10, IL32, MANBA,
ECM1, HOXC10, TRIM48, ZNF717, KRT75, MPG, GSTM5, MITF, ADAM9, F2RL1, TRPV2, LLNLR-285B5.1, HOXC11, HLA-B, PSG8, RP11-515E23.1, CRNN, HOXC9, PRAMEF1, LEUTX, GPD1L, MBL2, LAMA3, SLC6A17, MOSPD1,
CD68, HOXA10, HOXC6, BHLHE40, TM4SF4, NEK9, PSG1, ADAMTS1, HOXA11, ETHE1, PSG3, ISG15, HOXC8, CCDC81, PI3, HOXC5, BAD, PSG11, RFPL4A, XRCC4, PVR, SNX18P26, TM4SF1, CD70, PLP2,
MTUS1, LGALS8, DLX4, ZFY, CCRL2, B3GALNT2P1, ANKRD2, HOXB13, IVL, AL589743.1, TMBIM1, NEU1, SLC16A3, MYLK3, AGFG2, RFPL4AL1, MYOC, HOXD3, HOXD8, GRN, F2RL2, GSG1, HOXC4, TXLNGY, TXNRD1,
RP11-597A11.4, RAB32, GPRC5A, OLR1, ELOB, ASAH1, AMIGO2, PEG3, FTH1, HSD17B11, GYS1, ACSM3, KREMEN2, KCNE4, ZFYVE28, TNF, TSPAN10, TP53TG3D, PRAMEF14, DSP, ALPG, CARD16, TSEN34, SAA1, MROH1,
CTSO, RP11-119J18.1, PPP1R3C, DCSTAMP, CAMK1G, BP-21264C1.1, OSGIN1, EXTL1, NBEAP3, MYL12B, BAMBI, ACSL5, PITX1, RP5-860F19.8, PSG2, KCNJ16, TEKT4P2, ITGAV, ABCG2, TDO2, VDR, CSRP1, CCS, NLGN4Y, PDE8A,
TGFB1, DUXAP9, BDNF, PRAMEF9, S100A2, PRAC2, POC1B, ZNF667, FPGT, FOLR3, CRYGC, SPP1, BIRC7, NTN4, CLEC11A, MR1, RABAC1, RETSAT, CPPED1, SAT1, CEACAMP11, VMP1, TRIM55, KDM5D, PSG6,
PCYT1A, CCR1, MS4A4A, F2R, DUXAP8, CCDC9B, GKN2, CYSTM1, UCP2, SPARC, PLAC8, SEC23A, TMSB4Y, RP11-395L14.13, EDEM2, TNIP1, OR2I1, PRKAG2, ANKRD20A9P, NUPR1, UGCG, LGALS3, GM2A, ZSCAN5DP, ARHGEF3,
CPNE5, RWDD2B, PKD1L2, CLN3, HOXA9, SPATS1, SNX18P12, PRAMEF2, HOXD1, FGF11, LACTB, PSG9, PSG5, PNMA6B, TMEM52B, INPP4B, B2M, ZG16B, HOXC13, NXPH3, TMEM178A, DNAAF4, TYK2, MAP9

Down-regulated or lower (250):
AASS, ABLIM1, ACVR2B, ADGRA3, ANGEL2, ANKHD1, ANKRD17, ANP32A, ANP32E, AP000347.2, AP1S2, ARHGAP19, ARHGAP32, ARHGEF11, ARID1A, ARID2, ATP1B2, BCAT1, BDP1, BIN1, BRD7, BTF3L4, CABIN1, CACHD1, CASP8AP2,
CCDC14, CCNB1IP1, CDC7, CDK5RAP2, CDO1, CECR2, CELF1, CENPF, CENPQ, CENPU, CENPV, CEP135, CEP350, CEP85, CHD1, CHD6, CLIC4, CLMN, CLSPN, CNKSR1, CSDE1, CTCF, CTSZ, CYYR1, DCBLD2,
DCP2, DDX20, DDX39B, DEK, DEPDC1, DHX9, DIAPH2, DLGAP5, DMC1, DNMT3A, DTL, DYNLT3, EIF1AX, ENAH, ENO2, ENPP4, EPDR1, EXOSC8, FAM184A, FANCI, FEM1B, FOXP1, FSCN1, G2E3, GALNT17,
GFOD1, GON4L, GSTK1, H3-3A, HAUS6, HDAC2, HNRNPD, HNRNPDL, HNRNPH1, HNRNPU, IGF2BP1, IKZF4, ILF3, IPO9, IREB2, IRS2, ITGA7, JMJD1C, KDM1A, KIF11, KIF14, KIF15, KIF4A, KLHL23, KNTC1,
LARGE1, LBR, LCMT2, LDB2, LMO4, MAD2L1, MAP10, MAPDA, MARCKSL1, MAST4, MASTL, MBTD1, MCM10, MCM7, MCM8, MDC1, MED12L, MGA, MIDN, MIS18BP1, MKI67, MMP11, MRFAP1L1, MTMR9LP, MYCN,
MYH10, NASP, NDN, NECAB1, NKTR, NR2C2, NR6A1, NSD2, NUCKS1, NUDT10, NUDT21, NUP133, NUP214, ORC1, PANK3, PARP8, PCYT1B, PDE7A, PDS5B, PELI1, PHF3, PKD1P5, PLK1, PLK4, POGK,
POGZ, PRKD3, PRRC2C, PRUNE2, PSIP1, PTBP2, PTER, PTPRK, PUM1, RAD51AP1, RBBP4, RBBP7, RBL1, RBM8A, RBMX, RERE, RIF1, RNF138, RNF220, RP11-1070B7.2, RP11-1070B7.3, RPRD2, RTKN2, SACS, SASS6,
SCG5, SECISBP2, SEPTIN10, SETD5, SIN3A, SINHCAF, SKI, SLC13A3, SMARCC1, SMC1A, SMC3, SMC4, SMG7, SP4, SPEN, SPINK5, SRCAP, SRP9, SRRM2, SRSF10, SRSF11, STIL, SUMO3, TCERG1, TCF7L2,
TEAD2, TENM3, THEM4, THRAP3, TLE1, TMEM98, TNPO1, TNRC6A, TOP2A, TPR, TRIM17, TRIM33, TRIM59, TRIM71, TSPAN11, TSTD1, TTK, TUSC1, USF3, USP1, UTRN, VANGL2, XKR6, XKR8, YBX1,
YLPM1, ZC3H13, ZFP69, ZIC2, ZNF107, ZNF121, ZNF154, ZNF195, ZNF234, ZNF273, ZNF354C, ZNF423, ZNF426, ZNF43, ZNF431, ZNF502, ZNF532, ZNF615, ZNF678, ZNF680, ZNF721, ZNF724, ZNF826P, ZNF85, ZNF90

Gene list: Mswi Smarcb1 Smarcb1-Null Settings GSE124903 3
Study: GSE124903
